Organism: Homo sapiens
Source: Harmonizome dataset Tahoe Therapeutics Tahoe 100M Perturbation Atlas
Set type: drug perturbation
Association: gene-drug perturbation associations by differential expression of gene following drug perturbation
Measurement: gene expression by RNA-seq

Increased expression (100):
NRG1, IGFBP5, CACNA1A, IGFBP2, SNTG1, GPC5, ADARB2, GRIK1, KCNB2, TMSB4X, ESRRG, RIT2, GBE1, RORA, NKAIN2, KIF26B, CAMK1D, GPC6, DOCK5, SCG2, TSHZ2, GMDS, ERRFI1, AKAP12, ST18,
ZBTB20, ADGRL2, LRFN2, NELL1, STXBP5, NBEA, NDRG1, EYA2, MMP26, KCND2, MCTP1, SERGEF, KLHL29, PAEP, COL22A1, CACNA1D, FN1, F2RL3, CNKSR3, CREB5, MYT1L, SVIL, PLXNA2, ZBTB7C, RPL35A,
SCFD1, EGFR, GRB10, SIPA1L3, SNED1, NAV2, BDKRB2, PITPNM2, PTGS1, PCED1B, FKBP9, FAM13A, TNS3, SLCO3A1, EFNA5, RAB3B, FHIT, AGMO, SLC8A3, KCNMB3, RIMS2, HDAC9, ASIC2, PRKACB, SLC5A3,
ZSWIM5, SEC24A, IMMP2L, PTPRD, EPHA4, PTPRT, NDST4, VIM, ESYT2, KIAA1671, CHGB, BTG1, CD55, KCND3, OPA3, GRIK5, KCNMB4, ARL4C, YAP1, PIBF1, DGKB, RGS4, EPHA6, RALYL, ITGA3

Decreased expression (100):
- PDE10A (phosphodiesterase 10A)
- ENO1 (enolase 1)
- TENM1 (teneurin transmembrane protein 1)
- PTMA (prothymosin alpha)
- HSP90AB1 (heat shock protein 90 alpha family class B member 1)
- GAPDH (glyceraldehyde-3-phosphate dehydrogenase)
- VGF (VGF nerve growth factor inducible)
- TOP2A (DNA topoisomerase II alpha)
- LOC112694756 (uncharaterized LOC112694756)
- HNRNPA2B1 (heterogeneous nuclear ribonucleoprotein A2/B1)
- SNAP25 (synaptosome associated protein 25)
- PRKDC (protein kinase, DNA-activated, catalytic subunit)
- HSP90AA1 (heat shock protein 90 alpha family class A member 1)
- UBC (ubiquitin C)
- RPS27A (ribosomal protein S27a)
- EEF2 (eukaryotic translation elongation factor 2)
- EIF4A1 (eukaryotic translation initiation factor 4A1)
- CTNNA1 (catenin alpha 1)
- SMOC1 (SPARC related modular calcium binding 1)
- PEG10 (paternally expressed 10)
- HUWE1 (HECT, UBA and WWE domain containing E3 ubiquitin protein ligase 1)
- DNAJC5 (DnaJ heat shock protein family (Hsp40) member C5)
- MATR3 (matrin 3)
- PABPC1 (poly(A) binding protein cytoplasmic 1)
- PCSK1 (proprotein convertase subtilisin/kexin type 1)
- MYH9 (myosin heavy chain 9)
- HSPA5 (heat shock protein family A (Hsp70) member 5)
- HNRNPU (heterogeneous nuclear ribonucleoprotein U)
- PCBP2 (poly(rC) binding protein 2)
- SPTBN1 (spectrin beta, non-erythrocytic 1)
- PDIA6 (protein disulfide isomerase family A member 6)
- PKM (pyruvate kinase M1/2)
- CENPF (centromere protein F)
- RAD21 (RAD21 cohesin complex component)
- NAP1L1 (nucleosome assembly protein 1 like 1)
- SFPQ (splicing factor proline and glutamine rich)
- YWHAE (tyrosine 3-monooxygenase/tryptophan 5-monooxygenase activation protein epsilon)
- RPS3 (ribosomal protein S3)
- SMC1A (structural maintenance of chromosomes 1A)
- CAMTA1 (calmodulin binding transcription activator 1)
- TPM3 (tropomyosin 3)
- SET (SET nuclear proto-oncogene)
- ARL6IP1 (ARL6 interacting reticulophagy regulator 1)
- POTEF (POTE ankyrin domain family member F)
- POLR2A (RNA polymerase II subunit A)
- FAT1 (FAT atypical cadherin 1)
- SLC7A2 (solute carrier family 7 member 2)
- NCOR1 (nuclear receptor corepressor 1)
- HSP90B1 (heat shock protein 90 beta family member 1)
- NIPBL (NIPBL cohesin loading factor)
- RPL23 (ribosomal protein L23)
- MED13L (mediator complex subunit 13L)
- NALF1 (NALCN channel auxiliary factor 1)
- CALCA (calcitonin related polypeptide alpha)
- PCM1 (pericentriolar material 1)
- NUCKS1 (nuclear casein kinase and cyclin dependent kinase substrate 1)
- MARCHF6 (membrane associated ring-CH-type finger 6)
- MCL1 (MCL1 apoptosis regulator, BCL2 family member)
- XRN2 (5'-3' exoribonuclease 2)
- ATAD2 (ATPase family AAA domain containing 2)
- PRPF8 (pre-mRNA processing factor 8)
- XPO1 (exportin 1)
- TPX2 (TPX2 microtubule nucleation factor)
- PUM2 (pumilio RNA binding family member 2)
- G2E3 (G2/M-phase specific E3 ubiquitin protein ligase)
- ASH1L (ASH1 like histone lysine methyltransferase)
- MBNL2 (muscleblind like splicing regulator 2)
- CKAP5 (cytoskeleton associated protein 5)
- INHBA (inhibin subunit beta A)
- SERBP1 (SERPINE1 mRNA binding protein 1)
- MKI67 (marker of proliferation Ki-67)
- ZNF292 (zinc finger protein 292)
- PCCA (propionyl-CoA carboxylase subunit alpha)
- HMGB2 (high mobility group box 2)
- TRIO (trio Rho guanine nucleotide exchange factor)
- PSD3 (pleckstrin and Sec7 domain containing 3)
- PLCB1 (phospholipase C beta 1)
- FTL (ferritin light chain)
- PPP6R3 (protein phosphatase 6 regulatory subunit 3)
- LDHA (lactate dehydrogenase A)
- RTN4 (reticulon 4)
- MIS18BP1 (MIS18 binding protein 1)
- PRRC2B (proline rich coiled-coil 2B)
- RPL26 (ribosomal protein L26)
- TNKS (tankyrase)
- TOP2B (DNA topoisomerase II beta)
- TENT5A (terminal nucleotidyltransferase 5A)
- IGF1R (insulin like growth factor 1 receptor)
- CADM1 (cell adhesion molecule 1)
- PSME4 (proteasome activator subunit 4)
- RERE (arginine-glutamic acid dipeptide repeats)
- DST (dystonin)
- CPE (carboxypeptidase E)
- LRPPRC (leucine rich pentatricopeptide repeat containing)
- PCBP3 (poly(rC) binding protein 3)
- PTK2 (protein tyrosine kinase 2)
- SMARCC1 (SWI/SNF related BAF chromatin remodeling complex subunit C1)
- DYNC1H1 (dynein cytoplasmic 1 heavy chain 1)
- HNRNPH1 (heterogeneous nuclear ribonucleoprotein H1)
- PJA2 (praja ring finger ubiquitin ligase 2)

Gene list: Pentamidine (isethionate)_SHP-77
Pentamidine (isethionate) perturbation in SHP-77 cell line (Tahoe Therapeutics)
